# BRD-K89059493_-666_HEPG2_6.0_h_10.0_um

Organism: Homo sapiens
Source: Harmonizome dataset LINCS L1000 CMAP Signatures of Differentially Expressed Genes for Small Molecules
Set type: small molecule perturbation
Association: gene-small molecule associations by differential expression of gene following small molecule perturbation
Measurement: gene expression by L1000 assay

Increased expression (87):
RGCC ALDH1A1 JUNB TACSTD2 CCN1 IL1RN KRT16 HES1 NR4A3 BMP2 IFI44L SINHCAF PLCB1 CLDN4 KLHL24 S100P HBEGF MT1M HCAR3 SERPINA3 GABPB1 SLC2A3 NES WDR1 LIF
CD59 FOSB RGS2 ELF3 SPRY1 SOX4 TFF3 EGR1 BHLHE40 CXCL10 BCL2A1 NAPA DEPP1 SERPINE1 RNF128 KRT17 CHIC2 EGR3 IER3 ATF3 DUSP2 TGM2 KANK1 CDK6 APOLD1
ADM HLA-B SIK1 CAPG TSC22D1 MYC KRT14 JUN FHL2 KRT6B FOSL2 KLF6 MAFF 1060P11.3 CCL4 NFIL3 EHD1 ID2 APOBEC3B EGR2 WEE1 PPP1R15A COL9A3 LIMA1 SOD2
POSTN PHLDA1 ZFP36 PHLDA2 SOX9 FOSL1 CCL20 CD55 NR4A1 GEM NIBAN1 EMP1

Decreased expression (56):
ATF5, BLNK, C6orf62, CANT1, CAST, CDC20, CDH11, CEP15, CHL1, COL1A1, CXCL5, DCN, DLK1, DNAJB1, DPYSL2, DPYSL3, ECM2, EIF5, FASTKD5, FHL1, FRZB, GJA1, GNG11, GOLGA8H, GYG2,
HMGN3, HSPA1A, HSPA8, IKZF1, KCTD12, KHDC4, LONP2, MACIR, MAN1A1, METTL3, PAPSS2, PARP2, PEG3, PLK1, PNN, PPP3CA, PRKAR2B, RHOBTB3, RIN2, RPS11, RRM2, RSRP1, RUVBL1, SEMA3C, SFRP4,
SORL1, SPON1, TSPYL5, USP34, VCAN, ZNF302
